# CPC008 HT29 6H-mls-0391006-10.0

Organism: Homo sapiens
Source: Enrichr library LINCS L1000 Chem Pert
Set type: genes differentially expressed after treatment with a drug or compound
Resource: https://clue.io/

Up-regulated or higher (19):
IL16, IL21R, INF2, RFNG, CLCNKB, LHCGR, CCHCR1, ATP5MJ, SHTN1, LOX, PROM1, BBS4, ATP2C1, ITGA2B, LIMCH1, NQO2, KCND3, ATOSB, ITCH

Down-regulated or lower (13):
CDC45 NPRL2 AP3S2 MTCL1 TRIB3 ARFGEF1 CPNE6 COG7 CAPZB TRIB1 CEP135 ELAVL1 EPAS1
